Gene set: nadolol-4139
Species: Homo sapiens
Database: Harmonizome dataset CMAP Signatures of Differentially Expressed Genes for Small Molecules
Set type: small molecule perturbation
Association: gene-small molecule associations by differential expression of gene following small molecule perturbation
Measurement: gene expression by microarray

Increased expression (98):
SELENOP, TP53I11, ADGRL1, ZDHHC17, AHNAK2, SAYSD1, MOB1A, GPR137, CLGN, IL17RC, SKI, TDRD12, ARHGEF28, TMEFF1, C22orf46P, CACNA1I, RMND5A, CACNA1H, LY6G6C, THAP9, RBM12, GK, KCNJ3, GALR3, KRIT1,
PIERCE1, FJX1, PCNX1, FBXO21, ZNF350, FAM89B, ZNF155, AKT2, NRTN, PMS2P3, H4C5, MTMR8, TGFB2, CEP112, CPT2, SAG, CLCN6, RXYLT1, ZNF609, HSD17B1, DTX2, BTBD8, RSU1, GRK5, N4BP2L1,
SLC35E2A, ADAM22, PROS1, AGFG1, C11orf16, ICA1, MR1, ADRB3, KIAA0319L, FLOT1, FAM149B1, HNMT, NF1, RHBG, SHMT1, HPX, H2AX, CD58, HSPG2, CCDC68, PEG10, PPM1B, CDC14A, SOAT1, SMARCA4,
ALK, EPOR, RRN3P1, NPC1, CFAP410, TRIM23, NDUFB7, PTGDR2, CYB561, MED25, ZBTB33, METTL16, STYK1, NCOR2, ZFP36L2, MDM2, ADAM15, LEPR, ATN1, BRF1, KLHDC4, LIMCH1, MAPK7

Decreased expression (98):
- ABCC2 (ATP binding cassette subfamily C member 2)
- ACSL5 (acyl-CoA synthetase long chain family member 5)
- ADAM23 (ADAM metallopeptidase domain 23)
- AKR1B10 (aldo-keto reductase family 1 member B10)
- ALG12 (ALG12 alpha-1,6-mannosyltransferase)
- ALPK1 (alpha kinase 1)
- AMPH (amphiphysin)
- APBA1 (amyloid beta precursor protein binding family A member 1)
- ARSL (arylsulfatase L)
- ART1 (ADP-ribosyltransferase 1)
- ATP8B2 (ATPase phospholipid transporting 8B2)
- CCRL2 (C-C motif chemokine receptor like 2)
- CD74 (CD74 molecule)
- CD82 (CD82 molecule)
- CFAP45 (cilia and flagella associated protein 45)
- CFHR4 (complement factor H related 4)
- CHST1 (carbohydrate sulfotransferase 1)
- CHST4 (carbohydrate sulfotransferase 4)
- COX6A2 (cytochrome c oxidase subunit 6A2)
- CRYBB2P1 (crystallin beta B2 pseudogene 1)
- DNMT3A (DNA methyltransferase 3 alpha)
- DPF1 (double PHD fingers 1)
- DPF3 (double PHD fingers 3)
- DRC11 (dynein regulatory complex subunit 11)
- DRC3 (dynein regulatory complex subunit 3)
- ELOA2 (elongin A2)
- ENTPD3 (ectonucleoside triphosphate diphosphohydrolase 3)
- EPYC (epiphycan)
- ETNK2 (ethanolamine kinase 2)
- FLCN (folliculin)
- FSTL1 (follistatin like 1)
- GNAZ (G protein subunit alpha z)
- GNG13 (G protein subunit gamma 13)
- GNG7 (G protein subunit gamma 7)
- GPRC5D (G protein-coupled receptor class C group 5 member D)
- GRIP2 (glutamate receptor interacting protein 2)
- H2AC15 (H2A clustered histone 15)
- HAS2 (hyaluronan synthase 2)
- HHAT (hedgehog acyltransferase)
- HLA-DMB (major histocompatibility complex, class II, DM beta)
- HMOX1 (heme oxygenase 1)
- HS3ST2 (heparan sulfate-glucosamine 3-sulfotransferase 2)
- HTR1F (5-hydroxytryptamine receptor 1F)
- IBSP (integrin binding sialoprotein)
- IL1RAPL2 (interleukin 1 receptor accessory protein like 2)
- ITGA3 (integrin subunit alpha 3)
- ITIH2 (inter-alpha-trypsin inhibitor heavy chain 2)
- KCNS1 (potassium voltage-gated channel modifier subfamily S member 1)
- KLF13 (KLF transcription factor 13)
- LEFTY2 (left-right determination factor 2)
- LOC100131510
- LOC79999
- LPAR4 (lysophosphatidic acid receptor 4)
- MFGE8 (milk fat globule EGF and factor V/VIII domain containing)
- MYO15A (myosin XVA)
- NAG18
- NELL2 (neural EGFL like 2)
- NEUROD1 (neuronal differentiation 1)
- NOS1AP (nitric oxide synthase 1 adaptor protein)
- NPY6RP (neuropeptide Y receptor Y6, pseudogene)
- OCA2 (OCA2 melanosomal transmembrane protein)
- PCDHB13 (protocadherin beta 13)
- PDK4 (pyruvate dehydrogenase kinase 4)
- PICK1 (protein interacting with PRKCA 1)
- PIM1 (Pim-1 proto-oncogene, serine/threonine kinase)
- PLCD1 (phospholipase C delta 1)
- POLH (DNA polymerase eta)
- POLL (DNA polymerase lambda)
- PRDM14 (PR/SET domain 14)
- PTPRM (protein tyrosine phosphatase receptor type M)
- PXDC1 (PX domain containing 1)
- RAB3IL1 (RAB3A interacting protein like 1)
- RGS9 (regulator of G protein signaling 9)
- RHBDD3 (rhomboid domain containing 3)
- RIMBP2 (RIMS binding protein 2)
- RNF19A (ring finger protein 19A, RBR E3 ubiquitin protein ligase)
- RPL10L (ribosomal protein L10 like)
- RPL34 (ribosomal protein L34)
- SCGB2A2 (secretoglobin family 2A member 2)
- SEMA6D (semaphorin 6D)
- SERPINB5 (serpin family B member 5)
- SERPINI1 (serpin family I member 1)
- SLC14A2 (solute carrier family 14 member 2)
- SLC16A4 (solute carrier family 16 member 4)
- SLC22A14 (solute carrier family 22 member 14)
- SLC2A9 (solute carrier family 2 member 9)
- SLC5A1 (solute carrier family 5 member 1)
- SLC9A5 (solute carrier family 9 member A5)
- SPRR1B (small proline rich protein 1B)
- TAGLN3 (transgelin 3)
- TAOK1 (TAO kinase 1)
- TEP1 (telomerase associated protein 1)
- TRMT9B (tRNA methyltransferase 9B (putative))
- UBQLN4 (ubiquilin 4)
- UCN (urocortin)
- ZDHHC11 (zDHHC palmitoyltransferase 11)
- ZFHX4 (zinc finger homeobox 4)
- ZMAT4 (zinc finger matrin-type 4)
